# Netilmicin-41 mg/kg in Saline-Rat-Kidney-1d

Organism: Rattus norvegicus
Source: Enrichr library DrugMatrix
Set type: genes differentially expressed in rat or human cells and tissues after a compound
Resource: https://ntp.niehs.nih.gov/drugmatrix/

Up-regulated or higher (326):
Abca2, Abcf2, Abhd17c, Abi1, Acadl, Acadm, Acat1, Acox1, Acsl4, Acsm2, Acta2, Acy1, Adi1, Ahcy, Aif1, Akt2, Aldh3a2, Anapc2, Anpep, Apoo, Aqp7, Arl6ip5, Arpc1a, Atp1b1, Atp5f1a,
Atp5mc1, Atp5mc2, Atp5mf, Atp5pb, Atp5po, Atp6v0e2, Atp6v1c1, Babam2, Bcas2, Bex3, Bkgd, Bola3, Bzw1, C10h1orf35, C18h18orf32, C1h9orf85, C1qc, C5h1orf210, Calb1, Calm2, Cbs, Cct2, Cd28, Cdc42, Cdc50a,
Cdhr5, Cdk1, Ces1c, Chchd3, Chpt1, Ciao2a, Cisd3, Clic5, Cltc, Cltrn, Cmbl, Cnn3, Col6a3, Comt, Cops4, Cops6, Cops9, Cox14, Cox5a, Cox7b, Cpq, Cpt1a, Crym, Cstb, Ctbp1,
Ctsd, Ctsl, Cubn, Dao, Dcxr, Defb1, Degs1, Dlg1, Dpp7, Dusp11, Eci3, Egf, Ehhadh, Eif2s2, Eif3g, Eif3h, Eif4e, Eif5, Emc3, Enpep, Ephx2, Fads1, Fam120a, Fat1, Fbln5,
Fbp1, Fbxw5, Fgf9, Fh, Fmc1, Fmo1, Fuca1, Furin, G6pc1, Galnt11, Gatm, Gclm, Ggh, Gna12, Gnai3, Gpm6a, Gprc5c, Gpx3, Grhpr, Gsta2, Gsta3, Hadh, Hao2, Hbp1, Hexa,
Hmgb1, Hnmt, Hnrnpm, Hsd11b2, Hspa8, Hspbap1, Htra1, Igbp1, Itm2c, Kat2b, Kifc1, Pnp, Kmo, Kti12, Lactb2, Lamp1, LOC103690178, LOC302085, Lrig3, Lrp2, Lrpprc, Ltap1, Luc7l2, Lypla1, Lyz2,
Maf, Manf, Map2k5, Mcrip2, Mdh2, Men1, Mfge8, Mgat4b, Mgst1, Mif, Minpp1, Mmp11, Mob4, Mpc1, Mrpl16, Mrpl17, Mrpl53, Mrps11, Mrps25, Mrps33, Msrb1, Mtarc2, Mtmr6, Nat8f3, Ncbp1,
Ndfip1, Ndufb8, Ndufs2, Nfe2l2, Nipsnap1, Nit2, Nlgn2, Nme4, Nptxr, Nrep, Nt5e, Nubp1, Ogfrl1, Parp16, Pcbp4, Pcca, Pck1, Pdcd6ip, Pdgfc, Pdk2, Pef1, Phldb1, Phpt1, Plac8, Plcg1,
Plpbp, Pole4, Polr2f, Ppm1f, Ppp1ca, Ppp1cb, Prdx1, Prkar1a, Psma2, Psmb3, Psmb4, Psmb7, Psph, Ptafr, Ptcd3, Pts, Pxmp4, Rab5if, Ran, Rbbp7, Rbm8a, Rbp1, Rdh14, Rdh16, Retreg1,
RGD1564906, RGD1565157, Rida, Rnf5, Rpl21, Rpl32, Rpl35a, Rpl6, Rps10, Rps11, Rps17, Rps20, Rps5, Rps6, Rps8, Rraga, S100a16, Sae1, Samm50, Sar1b, Scoc, Scp2, Scrn2, Sctr, Sdcbp,
Selenoh, Selenop, Sephs2, Serp1, Sert1, Shmt2, Slc13a2, Slc25a4, Slc37a4, Slc3a1, Slc4a4, Slc6a8, Slc7a9, Slco1a8, Slpi, Smad5, Smco4, Snx2, Sod1, Spag9, Spcs3, Spp2, Sptbn1, Srsf5, Sub1,
Suclg1, Sult1c2a, Tarbp2, Tbca, Tbce, Terf2ip, Tfam, Tgm2, Tgoln2, Thnsl2, Timm10, Timm13, Timm23, Tm9sf2, Tmbim6, Tmed2, Tmem126a, Tmem14c, Tmem150a, Tmem205, Tmem222, Tmem256, Tmem39b, Tmlhe, Tollip,
Tpp1, Trim35, Trir, Tuba1b, Tyrobp, Ubl3, Ubqln1, Ugdh, UGT1A6, Umod, Unc93b1, Upb1, Uqcc2, Uqcrc2, Uqcrh, Utp3, Vamp5, Vdac2, Vps29, Washc3, Xpo1, Ythdf3, Ywhah, Zfp354a, Zfp36l1,
Zfp36l2

Down-regulated or lower (274):
Aadat, Abhd14b, Acaa1b, Acaa2, Acp2, Add3, Adss2, Agxt2, Ak3, Ak4, Akr1a1, Akr7a3, Amfr, Ankrd13c, Anp32a, Arl2bp, Arl8b, Atp5f1d, Atp5mc3, Atp6ap2, Atp6v1a, Atp6v1c2, Babam1, Bckdhb, Bri3,
Bsg, C13h1orf115, C1qbp, Ca2, Calm3, Cavin3, Cbx6, Ccl6, Cd74, Cdipt, Cdk7, Cela1, Chst10, Churc1, Cib1, Cinp, Cisd1, Clpx, Clta, Cmtr1, Cndp1, Cnot10, Col4a1, Commd8, Cope,
Cryz, Csrp1, Ctdsp1, Cul3, Cux1-ps1, Cxxc5, Cyb5a, Cycs, Cyp2e1, Dab2ip, Dcn, Ddx1, Ddx24, Ddx54, Ddx6, Decr1, Dennd6a, Diaph1, Dis3l, Dnajc9, Dnpep, Dohh, Dpp4, Dusp3, Dusp7,
Dync1i2, Echs1, Eef1b2, Eef2, Egln1, Ei24, Eif4g2, Entrep3, Epcam, Esd, Etf1, Ethe1, Ezr, Fars2, Fbh1, Fbxo9, Folr1, Fth1, Fxyd2, Fyttd1, G3bp2, Gabarap, Gars1, Gclc, Gdi2,
Glod5, Gpr21, Gstp1, Gstt3, Guk1, Hibadh, Hmga2, Hnrnpk, Hrg, Hspe1, Iah1, Igfbp5, Immt, Inmt, Ip6k1, Jkamp, Kank1, Kctd6, Kdelr1, Kiaa1191, Klk1b3, Lad1, Lamp2, Lars1, Ldha,
Ldhb, Lgals8, Lhpp, LOC100125365, LOC364802, Lzts2, Macrod1, Map4k3, Med1, Med25, Mfn2, Mgat3, Micos10, Mob1a, Mpnd, Mpst, Mrfap1, Mrpl28, Mrpl9, Mrps12, Ndufa10l1, Ndufa5, Ndufaf8, Ndufb5, Ndufs7,
Ndufv2, Nek6, Nid2, Ninj1, Nit1, Nnt, Nsun2, Odc1, Os9, Osgep, Osgin1, Oxa1l, P4hb, Pabir1, Pacc1, Pah, Palm2akap2, Patj, Pecr, Pfdn5, Pgam1, Pgk1, Pkig, Plbd2, Plin3,
Plpp3, Popdc2, Ppcs, Ppp1r1a, Ppp4r1, Prlr, Prph, Prss8, Psmc1, Pxmp2, Pyroxd2, Rab29, Rab6a, Rbpms2, Rfc1, RGD1561181, Rnasek, Rnpep, Rpl10a, Rpl12, Rpl23, Rpl39, Rpsa, Rsl1d1, RT1-Da,
Rtl8a, S100a1, Sat2, Scnm1, Sdf4, Sdhb, Sdhd, Sec11a, Septin4, Sertad2, Sf3b2, Sft2d2, Slc22a1, Slc22a18, Slc22a2, Slc25a10, Slc25a30, Slc27a2, Slc48a1, Slc6a18, Smad4, Smpd1, Snapin, Snrnp27, Sod2,
Sparc, St6galnac3, Stat3, Stx18, Sypl1, Tacr1, Tagln2, Taldo1, Tatdn2, Tff3, Thada, Thap3, Timm17a, Tm9sf1, Tmed7, Tmem147, Tmem176a, Tmem183a, Tmem50b, Tmt1a, Tnc, Tpd52l2, Tpm2, Tpm4, Tprg1l,
Trappc1, Trim28, Tsc22d4, Tsen34, Tspan3, Tst, Ttc1, Txn1, Txnip, Ube2b, Ubl4a, Urod, Use1, Uso1, Usp47, Usp5, Vdac3, Vrk3, Wsb2, Xylb, Ybx3, Yipf5, Zdhhc16, Zswim8
